Organism: Homo sapiens
Source: Harmonizome dataset LINCS L1000 CMAP CRISPR Knockout Consensus Signatures
Set type: gene perturbation
Association: gene-gene associations by differential expression of gene A following perturbation of gene B
Measurement: gene expression by L1000 assay

Increased expression (250):
BMP4, MAP7, CLU, HSPB1, HSPB8, CXCL10, TPD52L1, KRT18, WASHC4, DNAJA3, RHOB, ENPP2, TSPAN13, NUDT9, ALDH1A1, TGM2, MYO5C, PHACTR2, F13A1, GDE1, SPOCK1, SPARCL1, FGF13, SELENOP, EZR,
IFI27, ATP6V1D, ANXA3, SPP1, HLA-F, SIAH2, CXCL9, TCF4, CA2, RHOA, HCP5, SLC6A8, FGFR1, NPY, ID2, SERPINB9, HHEX, IRF8, MMP2, H1-0, SLC2A5, TPD52, HERPUD1, FOXF1, SPRR2B,
PLA2G2A, GRB14, HS2ST1, HSPA4L, HTATIP2, GZMA, PNISR, AKAP8, ARPP19, PLS1, SPINK2, GALNT7, PRF1, CADM1, CHN1, COL15A1, PTK2, ALDH3A1, PMP22, PCP4, SPRR3, CXCL11, MSX1, FHL1, PAFAH1B1,
CSTA, SRSF1, DIO2, TCTA, CTNNA1, REV3L, CFD, FZD5, TGIF1, GZMB, LMO2, MB, TSC22D1, SOX4, NME4, TTN, DRAM1, TMPRSS11E, IMPA2, SC5D, RHCG, GAB2, MTCL1, PLOD2, CEACAM6,
ANKRD10, TMPRSS11D, DSE, GPATCH8, FBXL5, COL5A2, PCLAF, VPS72, YBX3, CDK19, AKR1B10, LYZ, CRIP1, HLA-C, TMEM135, COL4A2, MYBPC1, CST3, SLC22A5, CXCL13, ADIPOR2, GUSBP3, HLA-B, S100A7, CCL19,
P2RY14, FRYL, COL4A5, GJA1, AADAC, GSTP1, MAGEB2, CDS1, MID1IP1, PITX1, ACTA1, CD99, REV1, NNMT, HILPDA, BCAS4, IL2RB, C1QB, HOXA10, SLC15A2, MFAP4, PEX3, TIA1, CASP7, KRT6A,
TGFBI, IL32, GSTA1, FUCA1, MALL, TRIM22, MRPL42, TSKU, C1QA, CCL8, NIT1, TRIB3, COMT, DKK1, ZBTB35, MERTK, FADS3, TMPRSS2, CLDND1, GARS1, PTGIS, SAP30, PPL, WDFY3, TAF1D,
SHC1, BAG2, ELP1, NUPR1, VAMP7, BAZ2B, ACTB, GCNT1, LRIG1, SPRR1B, HOPX, EZH2, AHCYL1, SFTPC, MYL2, SCAF11, CAV2, TMEM165, TARS1, HOXB7, DGLUCY, COG5, DLG1, FBN1, SSX1,
CREBZF, SCGB1A1, RSU1, RSRC2, PSMA3, ZDHHC17, MYOT, B2M, AFF1, ABHD4, MGST2, CRNN, ACTC1, DES, CCP110, ZKSCAN1, TNFSF10, TNNC2, ANKRD28, HSPA4, CSRP3, CREG1, MYL6B, SLC31A2, CTSB,
RPS6KA5, AIM2, KCNK3, CD40, ST13, DCPH1, CYP2B6, ANOS1, KRT8, PLTP, AUH, MTUS1, PSMD10, SFN, TFEC, HMOX2, ISG20, TRMT11, NXT2, HMOX1, GOLM1, DSC2, BDNF, G6PD, NFE2L2

Decreased expression (250):
HTRA1, PITX3, TXLNA, CTSD, BHLHE41, FCGBP, GNAI1, PID1, PLAT, BAMBI, THBS1, TFPI2, SFRP4, THBS2, ADO, CRELD2, SRPX, ASS1, DIPK1A, WDR7, SPINK1, TIMM22, NOTCH1, LEFTY1, FST,
BPHL, ITGA4, TUBB2B, PTGS2, AOC1, LCP1, PEG3, PADI2, PDGFRA, RGS4, TRIB2, DOK5, ROBO1, PNMA8A, PECR, ZIC1, HLA-DQA1, CRABP1, DDX11, PTP4A2, WT1, CDC42EP3, PPIF, GLDC, NVL,
KCTD12, NLGN4X, DEGS1, CD1E, SNAI2, GAS1, CCL20, RRAGA, SPRED2, ARID4A, GABRP, FAIM, PRKCA, MUC16, CBS, KCNJ16, ALB, SCN3A, ARHGAP22, LCN2, IL17RB, CDH1, SOX10, ICAM2, FOS,
CD7, NSG1, SGCE, CFI, EDN1, DLK1, SEMA5A, NPTX2, DPYD, GSDME, CEBPD, PHACTR1, CXCL12, CYP1B1, PRG2, IFNAR1, FKBP9, PTK2B, TM4SF1, VWA5A, SEMA3C, LRRC15, HDAC9, SCGB2A2, CLC,
PLK1, ZFP36L2, EGR2, PABPC4, SNCA, AEBP1, PLGRKT, SCGB2A1, STEAP3, SCG5, CHI3L1, ARL4C, DIRAS3, MSLN, PAPSS2, SNRNP40, IRX5, GGCT, AGTR1, ZNF331, ID4, CD4, BPI, S100B, BCAT2,
ADORA2B, FHOD3, TCEAL2, SDC1, BEX3, TSPYL5, NRN1, TIMP3, SGCG, AFP, TFPT, PTDSS1, CYBA, FJX1, COL6A3, HS3ST2, CNIH3, RAI14, MYH11, PTN, MAP9, TUBB2A, A2M, ARMCX1, SPOCK2,
EGR3, NES, CAST, SERPINF1, NPY1R, ADD3, AZIN1, SLC12A1, RIPK4, PEG10, ADH1B, EVI5, PIPOX, PER2, UMOD, SLPI, PLEKHM1, NDRG2, PCSK1N, TSPO, RPS4Y1, EN1, ANK2, PTGER2, AKAP12,
CXCL14, AQP3, SERPINA5, F3, CD1B, UCHL1, HOXC10, FABP7, TPST1, C3, PDZK1IP1, CUTA, RGS10, FBXO11, LMNA, LYN, AKT3, CXCL5, NOL3, LRRC8D, TADA2A, DACT1, MAP1B, IMPACT, TOX,
MUC5B, IGFBP1, GPM6B, BRINP1, C14orf132, PRKCI, CXCL3, IPO13, FAM171A1, GPER1, CSNK2B, VTCN1, GSPT2, FAR2, RCAN3, CHFR, FTH1, RNF144A, KLK5, HAS2, AK5, CX3CR1, SLC5A6, IER5, FGFR4,
ATIC, ANPEP, NT5E, SUPV3L1, PPBP, PTGFR, PRELP, NOTCH3, MFAP3L, MAOA, SMAD2, RAP2A, SATB2, TAGLN3, PPP2R2B, GAP43, LYPD1, MMP8, NELL1, EPX, OGN, ZFPM2, PELI1, BBOX1, AK4

Set: CD46
CD46 molecule, complement regulatory protein. The protein encoded by this gene is a type I membrane protein and is a regulatory part of the complement system. The encoded protein has cofactor activity for inactivation of complement components C3b and C4b by serum factor I, which protects the host cell from damage by complement. In addition, the encoded protein can act as a receptor for the Edmonston strain of measles virus, human herpesvirus-6, and type IV pili of pathogenic Neisseria. Finally, the protein encoded by this gene may be involved in the fusion of the spermatozoa with the oocyte during fertilization. Mutations at this locus have been associated with susceptibility to hemolytic uremic syndrome. Alternatively spliced transcript variants encoding different isoforms have been described. [provided by RefSeq, Jun 2010] (NCBI Entrez Gene Database, 4179)
Link: https://ncbi.nlm.nih.gov/gene/4179
